P2RY11
Homo sapiens, Harmonizome dataset CM4AI KOLF21J CRISPRi Gene Perturbation Atlas

purinergic receptor P2Y, G-protein coupled, 11. The product of this gene belongs to the family of G-protein coupled receptors. This family has several receptor subtypes with different pharmacological selectivity, which overlaps in some cases, for various adenosine and uridine nucleotides. This receptor is coupled to the stimulation of the phosphoinositide and adenylyl cyclase pathways and behaves as a selective purinoceptor. Naturally occuring read-through transcripts, resulting from intergenic splicing between this gene and an immediately upstream gene (PPAN, encoding peter pan homolog), have been found. The PPAN-P2RY11 read-through mRNA is ubiquitously expressed and encodes a fusion protein that shares identity with each individual gene product. [provided by RefSeq, Jul 2008] (NCBI Entrez Gene Database, 5032)

Set type: gene perturbation
Association: gene-gene perturbation associations by differential expression of gene A following perturbation of gene B
Measurement: gene expression by RNA-seq

Increased expression (251):
TBX20, SPAM1, PPBP, PDIA2, NDST4, TM4SF1, DPEP2, TNFSF14, EPB42, NME2, ZNF560, CD19, HEATR9, SLC22A16, FABP9, GPR6, NTRK2, NTRK1, SBK3, RNF17, AGTR1, SPOCK2, AKAP14, FAM90A1, OLIG2,
TUBB8, KRT72, BMP3, SULT6B1, MPP4, MAS1, RTP4, GAD2, SPAG6, LHX6, SGCA, MISP, GAGE12J, SLC30A2, GABRA4, CA1, BIRC7, CA9, SFTPB, PTGER4, PROX2, ARRDC5, SMIM5, OTOL1, FPR3,
SPMAP2, RPL10L, AVPR1A, PROP1, CD300LF, PNLIPRP1, HOXC13, STX17, PDC, APOBEC3A, ADRB1, ALDOB, GIPC3, FAM240C, H3C3, IHO1, CFAP276, DUSP29, PLPP4, TCIM, STYXL2, STING1, PHF24, ASB4, MYL10,
GATA2, LRIT2, NPIPB9, TVP23A, OR2AT4, ATP12A, PCDHB10, MAP1LC3C, FOXD1, ACTL10, OR5H2, IL5, TBX5, CSAG3, RNF183, UGT2A1, HNF1B, ACE2, IL1R1, PPP1CC, ALG10B, PGLYRP2, PIWIL1, IZUMO1, DQX1,
BSPH1, LPAR5, PRRX1, EPX, BCL2A1, FUT5, MT1A, LRRC32, NT5C1B, NIPAL4, CYP4F22, WFDC10A, PIK3R6, MOG, MC5R, SMYD1, UGT2B17, UBQLNL, OR56A4, GRK1, AQP7, RBMXL3, ITGB3, MRGPRE, CPSF4L,
CLIC2, BRDT, AGAP2, PLA2G12B, DNAJB13, ITGBL1, CSF1R, LRRC31, CLCNKA, CCL17, IL37, DRC7, PLA1A, MGP, CDCP2, SLC6A4, C10orf105, SFTA2, IL1B, CER1, GALNT5, KLK15, RERGL, APBB1IP, PCDHAC2,
DNAJB7, HKDC1, UTS2B, PRPH, GREM1, TWIST1, ANGPTL5, RSPH10B, CFB, PITX1, MS4A12, MAPK9, GLYCTK, PDE1B, PEA15, EOLA1, C17orf58, CKAP2L, DEPDC1, PPARG, GAPDH, IL17RE, SLC7A3, PRDX1, STRN4,
LPAR6, CPNE1, UGCG, SINHCAF, GNAT2, PCM1, MZT2A, ERG28, SPDYE2, EEF1D, ZDHHC12, GGCT, GTSE1, CASQ1, CPB2, S100B, GMPPB, RPS19, SCRN2, NPAS1, KCNJ4, RDH14, TNFAIP8, RPL10, CNIH1,
OSGEPL1, RPS7, ORC2, KIF23, KCNK10, NPNT, PRDM16, HMMR, UTP18, SSR2, CPSF2, DNAJB9, ATG101, CUBN, PTPDC1, JPT2, KBTBD2, CDKN3, BCORL1, ABT1, GTF2H5, RPL22L1, MLLT6, NVL, INPP5E,
PHPT1, EPN1, SCARA5, SHC4, MINAR1, GPS1, GREM2, TMEM45B, RBM24, PCDHA9, ARSK, RPS27L, SETD1B, TMEM170A, RIOK2, RELA, RAB3GAP1, HK2, SEPTIN1, RNF43, CBX3, RTN4RL2, PNO1, MEIS3, MYOCD,
WDR46

Decreased expression (141):
- COPZ2 (coat protein complex I subunit zeta 2)
- LRRC36 (leucine rich repeat containing 36)
- LOC390937
- OR2A7 (olfactory receptor family 2 subfamily A member 7)
- PCDHGB5 (protocadherin gamma subfamily B, 5)
- NACA2 (nascent polypeptide associated complex subunit alpha 2)
- RAMP3 (receptor activity modifying protein 3)
- GAB3 (GRB2 associated binding protein 3)
- MFSD2B (MFSD2 lysolipid transporter B, sphingolipid)
- OPRK1 (opioid receptor kappa 1)
- NLRC3 (NLR family CARD domain containing 3)
- SYCP1 (synaptonemal complex protein 1)
- AKAP3 (A-kinase anchoring protein 3)
- EPAS1 (endothelial PAS domain protein 1)
- ASNS (asparagine synthetase (glutamine-hydrolyzing))
- TNFSF4 (TNF superfamily member 4)
- PNLDC1 (PARN like ribonuclease domain containing exonuclease 1)
- THRSP (thyroid hormone responsive)
- ACRBP (acrosin binding protein)
- SLC39A4 (solute carrier family 39 member 4)
- ELMOD1 (ELMO domain containing 1)
- TMEM184A (transmembrane protein 184A)
- ATOH7 (atonal bHLH transcription factor 7)
- BTC (betacellulin)
- HEMK2 (HemK methyltransferase 2, ETF1 glutamine and histone H4 lysine)
- TLR7 (toll like receptor 7)
- HOGA1 (4-hydroxy-2-oxoglutarate aldolase 1)
- MLIP (muscular LMNA interacting protein)
- RHEX (regulator of hemoglobinization and erythroid cell expansion)
- SPACA9 (sperm acrosome associated 9)
- FRG2C (FSHD region gene 2 family member C)
- FBXL22 (F-box and leucine rich repeat protein 22)
- VEGFD (vascular endothelial growth factor D)
- HEY2 (hes related family bHLH transcription factor with YRPW motif 2)
- OR4D1 (olfactory receptor family 4 subfamily D member 1)
- TBC1D3L (TBC1 domain family member 3L)
- TBC1D9 (TBC1 domain family member 9)
- PCP4L1 (Purkinje cell protein 4 like 1)
- ITGAM (integrin subunit alpha M)
- FAS (Fas cell surface death receptor)
- TIMD4 (T cell immunoglobulin and mucin domain containing 4)
- OR10AG1 (olfactory receptor family 10 subfamily AG member 1)
- SLC47A2 (solute carrier family 47 member 2)
- FAM209A (family with sequence similarity 209 member A)
- GPR83 (G protein-coupled receptor 83)
- ZNF835 (zinc finger protein 835)
- TPPP2 (tubulin polymerization promoting protein family member 2)
- HGS (hepatocyte growth factor-regulated tyrosine kinase substrate)
- ANPEP (alanyl aminopeptidase, membrane)
- CA3 (carbonic anhydrase 3)
- GLIPR1 (GLI pathogenesis related 1)
- INSL3 (insulin like 3)
- TPRA1 (transmembrane protein adipocyte associated 1)
- KPNA6 (karyopherin subunit alpha 6)
- KBTBD12 (kelch repeat and BTB domain containing 12)
- SRPRA (SRP receptor subunit alpha)
- SLC26A7 (solute carrier family 26 member 7)
- LGI4 (leucine rich repeat LGI family member 4)
- B3GALT4 (beta-1,3-galactosyltransferase 4)
- PPP4C (protein phosphatase 4 catalytic subunit)
- PUSL1 (pseudouridine synthase like 1)
- PKD1L1 (polycystin 1 like 1, transient receptor potential channel interacting)
- ZFAND2A (zinc finger AN1-type containing 2A)
- DGKB (diacylglycerol kinase beta)
- PDPR (pyruvate dehydrogenase phosphatase regulatory subunit)
- GALNT9 (polypeptide N-acetylgalactosaminyltransferase 9)
- TENT5C (terminal nucleotidyltransferase 5C)
- CMKLR1 (chemerin chemokine-like receptor 1)
- PALD1 (phosphatase domain containing paladin 1)
- ARMC3 (armadillo repeat containing 3)
- HAUS3 (HAUS augmin like complex subunit 3)
- STK3 (serine/threonine kinase 3)
- SUGCT (succinyl-CoA:glutarate-CoA transferase)
- IFITM3 (interferon induced transmembrane protein 3)
- SLCO2A1 (solute carrier organic anion transporter family member 2A1)
- CCDC14 (coiled-coil domain containing 14)
- TLR3 (toll like receptor 3)
- CFAP210 (cilia and flagella associated protein 210)
- CLEC16A (C-type lectin domain containing 16A)
- CENPT (centromere protein T)
- DCAF5 (DDB1 and CUL4 associated factor 5)
- PALM2AKAP2 (PALM2 and AKAP2 fusion)
- PALM (paralemmin)
- MBOAT1 (membrane bound glycerophospholipid O-acyltransferase 1)
- RFXANK (regulatory factor X associated ankyrin containing protein)
- DBNDD1 (dysbindin domain containing 1)
- F11 (coagulation factor XI)
- NIPSNAP3B (nipsnap homolog 3B)
- WDHD1 (WD repeat and HMG-box DNA binding protein 1)
- ZNF230 (zinc finger protein 230)
- LMTK1 (lemur tail kinase 1)
- CHSY1 (chondroitin sulfate synthase 1)
- KCNT2 (potassium sodium-activated channel subfamily T member 2)
- EXOC4 (exocyst complex component 4)
- SERF1B (small EDRK-rich factor 1B)
- PKN2 (protein kinase N2)
- ZFP64 (ZFP64 zinc finger protein)
- TMEM171 (transmembrane protein 171)
- MRPL45 (mitochondrial ribosomal protein L45)
- ING1 (inhibitor of growth family member 1)
- DENND2A (DENN domain containing 2A)
- ANAPC1 (anaphase promoting complex subunit 1)
- FTO (FTO alpha-ketoglutarate dependent dioxygenase)
- NRDC (nardilysin convertase)
- SAXO1 (stabilizer of axonemal microtubules 1)
- BRI3BP (BRI3 binding protein)
- CACNG8 (calcium voltage-gated channel auxiliary subunit gamma 8)
- ARRDC3 (arrestin domain containing 3)
- FSTL1 (follistatin like 1)
- AGPAT3 (1-acylglycerol-3-phosphate O-acyltransferase 3)
- KIAA0232 (KIAA0232)
- EPHA7 (EPH receptor A7)
- TEX22 (testis expressed 22)
- CRYGD (crystallin gamma D)
- PDCL3 (phosducin like 3)
- RAB29 (RAB29, member RAS oncogene family)
- CEP15 (centrosomal protein 15)
- ENAH (ENAH actin regulator)
- SPAG4 (sperm associated antigen 4)
- ITGB1BP2 (integrin subunit beta 1 binding protein 2)
- OCA2 (OCA2 melanosomal transmembrane protein)
- NFIX (nuclear factor I X)
- NUP160 (nucleoporin 160)
- PCDHA13 (protocadherin alpha 13)
- GAS1 (growth arrest specific 1)
- PYROXD2 (pyridine nucleotide-disulphide oxidoreductase domain 2)
- NSF (N-ethylmaleimide sensitive factor, vesicle fusing ATPase)
- KCND2 (potassium voltage-gated channel subfamily D member 2)
- ALG14 (ALG14 UDP-N-acetylglucosaminyltransferase subunit)
- DPY19L4 (dpy-19 like 4)
- DNAJC13 (DnaJ heat shock protein family (Hsp40) member C13)
- SPDYE16 (speedy/RINGO cell cycle regulator family member E16)
- UBR7 (ubiquitin protein ligase E3 component n-recognin 7)
- ZNF282 (zinc finger protein 282)
- SBF1 (SET binding factor 1)
- MNT (MAX network transcriptional repressor)
- SDHAF1 (succinate dehydrogenase complex assembly factor 1)
- ZNF709 (zinc finger protein 709)
- CFAP70 (cilia and flagella associated protein 70)
- PFKFB3 (6-phosphofructo-2-kinase/fructose-2,6-biphosphatase 3)
- SERTAD4 (SERTA domain containing 4)
